Organism: Mus musculus (genes given as human orthologs)
Source: ChEA3 benchmark signatures
Content: genes that go up after a single transcription factor is knocked out, knocked down or overexpressed (GEO study)

Genes (201):
RFX3, ABLIM3, VPS51, NKX6-1, TET3, SLC5A5, TSSK6, NTF4, TRPV4, FGD6, CPA5, PRPS1L1, PYY, GDPD2, BCAM, OSBPL10, GZMM, CASS4, H2BW2, SH2D4B, ARGLU1, PDZRN4, KCNK12, KDF1, LY6D,
IRX6, FOS, CCL19, WNT16, HSD17B8, HSD17B2, CLCN2, TRIM45, UCN, PMCH, PIK3CB, TSLP, PRODH2, ACSF3, PIK3R5, ATP2C2, MANSC1, SLC29A2, PDE5A, ORM2, PKD1L2, TMEM42, COL9A2, KLRG2, PLD6,
KNG1, B3GNT2, PCBD1, EPPIN, HACL1, PRSS35, COX6B2, TINAGL1, AK7, BDKRB2, ADGRB1, ALX4, BBS1, TSPAN6, MED11, RFX8, MORN5, ADGRB2, HPN, MN1, GVINP1, SOHLH2, LRRC27, C2, LHX8,
AMBP, IL13RA2, KCNT2, SHROOM1, NR5A1, EPOR, ZFPM2, RAC3, SAMD11, ZCCHC8, LMX1B, INHBB, RGS9BP, PNKP, TMEM72, ARSG, TRIM40, C4B, LMO1, PABPN1L, ARHGEF19, OXLD1, PRSS45P, CYP11B2, IER2,
FAM3B, DPT, GARNL3, IL9, TESK2, TADA1, MED18, F2RL1, SEPTIN14, TMEM252, FAM151A, GALR2, CLDN14, BLNK, DEAF1, DAPL1, FGF18, GPR3, DUSP1, PKP1, MAGEF1, MOSPD1, KRT18, CEP78, CXCL9,
CD68, KLF3, PLA2G2C, PPM1H, SYN1, EGR1, RXRG, TNFSF11, LRRC4B, CCN1, BCDIN3D, SIX2, PITX3, PNLDC1, ITGAX, CRYM, PPP1R1B, CXCL5, OAS2, GDPD5, TCL1A, TKFC, GJB5, ESYT3, RRAD,
ECHDC3, TXNL4B, LRATD1, KLHDC8B, NYX, HOXA13, LTC4S, SDCBP2, ALDH1B1, CLEC2L, F10, DOC2A, SIRT6, SPMIP10, CD300LF, PIM2, AQP2, ASGR1, VPS45, SNX20, TULP2, PRSS50, ACTL10, TEKT3, POU2F2,
WNT2B, HRCT1, BCL3, TNNT1, PLCB2, H3C10, MEI1, TBX6, ERICH6, SLC25A26, SLAMF9, IL1RN, LGALS4, RASGRP4, XKR5, RABL3, ABCA2, TRIM66, RAB44, CSF2, CD8B, ITGB2, TUBB3, FOXP3, IFT140,
ACTR3B

Experiment: DEAF1 OE MOUSE GSE12367 CREEDSID GENE 1682 UP
